Organism: Homo sapiens
Source: Enrichr library LINCS L1000 Chem Pert
Set type: genes differentially expressed after treatment with a drug or compound
Resource: https://clue.io/

Up-regulated or higher (47):
ZNF787 ADRA1A XPO7 HLTF ZNF783 MPP3 ARPP19 CEP131 PREPL DSG2 FKBP1A TRAPPC3 ZNF79 CARMIL1 CCR9 ZNHIT2 HLF NRG1 SH3BP5 CDK12 ZNHIT3 HEBP1 AQP1 HDAC6 REEP5
BNC2 DENR USP14 GPRASP3 PARD3 CYLD ASAP3 KIF5C KCNK5 SLC5A6 NPR2 ANKRA2 JPT2 CREB1 CDC40 NR3C1 ZNHIT6 IGHM POLD4 ARHGAP25 CMAS ACO2

Down-regulated or lower (19):
APOL5 ATP2A3 BCAT2 CALML5 CNOT4 DAXX DNAH3 ENOPH1 FBLN1 FYN GINS3 HTR3A IGHM MAPKBP1 NRIP1 NRP1 PDE4DIP PKLR SGF29

Set: CPC006 HEPG2 6H-methylene blue-10.0
